Gene list: Nucleus Protein Composition PMID16615899
Species: Mus musculus
Database: Enrichr library HDSigDB Mouse 2021
Study: PMID:16615899
Set type: gene signatures collected for Huntington's disease research
Resource: https://www.hdinhd.org/

Genes (166):
Arf6, Krt7, Gnl3, Aldh18a1, Eif4a3l1, Snrnp70, Atp2a2, Ralb, Tcerg1, Sf3b3, Rbpms2, H2aj, Krt17, Sf3a1, Mta2, Sec61b, Snrpb2, Krt10, Sarnp, Snu13, Prpf19, Septin9, Mrpl46, Snrpe, Smarca5,
Itga2, Rala, Nop10, Ahnak, Acsl5, Khdrbs1, Numa1, Ddx39a, Hnrnpc, Flnb, Top1, Chd4, Mtdh, Eppk1, Eftud2, Tardbp, Macroh2a1, Matr3, Dlat, Rbm3, Serpinh1, Pnpt1, Npm1, Krt14, Snrnp200,
Slc12a2, Ebp, Fbl, Ddx17, Cyb5r3, Pck2, Pnn, Myof, Dhx9, Smarcc2, Rbbp7, Flna, Nop56, Srrm1, Lgals3bp, Arl1, Hnrnpu, Pdhx, Ephx1, Gtpbp4, Colgalt1, Smarce1, U2af2, Hnrnpm, Nfu1,
H2ax, Ccar1, Mcm4, Prpf8, Ddx21, Srsf7, Hnrnpa1, Pgrmc2, Krt74, Hnrnpa2b1, Pabpn1, Vapa, Fus, Hnrnpd, Alyreffm7, Ewsr1, Tpr, Krt5, Lmna, Api5, Srsf1, Lmnb1, Hdac2, Chtop, Dnm2,
Dkc1, Snrpa, Rbpms, Sf3b6, Raly, Cyfip1, Pdia6, Fubp1, Hnrnpa0, Acin1, Srrt, Sptb, Nono, Bcap31, Hnrnpk, Far1, Plec, Cald1, Dek, Atp1a1, Krt20, Pycr2, Snrpd1, H2az1, Srsf6,
Krt13, Krt15, Sfpq, Trim28, Sorbs2, Tjp1, Krt19, Krt18, Gm5414, Prpf40a, Rbm14, Rbmxl1, Hnrnpa3, Sf3b1, Ssr1, Canx, Ppib, Sfxn1, Nop58, Ddx5, Mybbp1a, Rrbp1, Fads1, Mtrex, Sumo1,
Celf1, Hnrnpab, Cbx5, Ddx39b, Krt79, Oxct1, Sf3a3, Slc25a24, Erp29, Krt8, Ptbp1, Trim33, Vim, H2ac19, Bsg, Nop2
